Organism: Homo sapiens
Source: Enrichr library LINCS L1000 Chem Pert
Set type: genes differentially expressed after treatment with a drug or compound
Resource: https://clue.io/

Up-regulated or higher (120):
ABCG4, ACKR4, ADAMTS7, ADD3, AHCYL2, ALAD, ALDH18A1, ALDH1B1, APAF1, APBA1, APLNR, APOE, AQP4, ARFGAP1, ARFIP2, ARHGAP33, ARHGAP35, ARHGEF18, ARL4C, ARRB2, ATXN10, ATXN2L, BAIAP2, BBX, BEST2,
BHMT2, BMP10, BMP15, C1orf35, C9ORF38, CA5BP1, CACNA1D, CACNB2, CCDC144A, CCDC22, CCKBR, CCNA1, CCNA2, CD164, CD1B, CD93, CDK13, CEP164, CNNM3, COL18A1, COL1A1, COPS7B, COPS8, CORO1A, CPN2,
CTNNA1, CUL4A, CUL4B, CXCR1, CYP2A7, CYP2C9, DAG1, DDR1, DECR2, DPF2, DR1, EN1, ERBB3, EXOC7, EZH1, F7, FERMT2, GABRP, GATA3, GHR, GOLGA1, GRN, GTF2H3, H2AX, HNF4A,
IGFBP1, IQGAP1, KAT7, KHDRBS3, KIF18B, KLF3, KLHL11, LAMA3, LIMCH1, LMX1B, LOC220594, LONP2, MAMLD1, MAP3K4, MEAK7, MEIS3P1, MIF, MPIG6B, MTMR7, NBR1, NCR3, NPM1, NPTN, PAGR1, PLK1,
PLS1, PPP6R1, PRKCQ, PROS1, PRY, PTK2B, PTPN6, RAB11B, RAB2A, SKIC8, SOD2, SRC, TCF20, TCP10L3, TJP1, TRIM2, VWA7, WASHC3, WWC2, ZNF586

Down-regulated or lower (89):
- AAK1 (AP2 associated kinase 1)
- ACSBG1 (acyl-CoA synthetase bubblegum family member 1)
- ADM (adrenomedullin)
- ADRA1A (adrenoceptor alpha 1A)
- ADRA2B (adrenoceptor alpha 2B)
- AKT3 (AKT serine/threonine kinase 3)
- ALX3 (ALX homeobox 3)
- ANXA2P3 (annexin A2 pseudogene 3)
- AP1M2 (adaptor related protein complex 1 subunit mu 2)
- ARHGAP12 (Rho GTPase activating protein 12)
- ARHGAP26 (Rho GTPase activating protein 26)
- ARHGAP33 (Rho GTPase activating protein 33)
- ARID4B (AT-rich interaction domain 4B)
- ARPC2 (actin related protein 2/3 complex subunit 2)
- ASAP2 (ArfGAP with SH3 domain, ankyrin repeat and PH domain 2)
- ASGR1 (asialoglycoprotein receptor 1)
- AZGP1P1 (AZGP1 pseudogene 1)
- B3GALT1 (beta-1,3-galactosyltransferase 1)
- BBS4 (Bardet-Biedl syndrome 4)
- BOP1 (BOP1 ribosomal biogenesis factor)
- CALML5 (calmodulin like 5)
- CAMSAP2 (calmodulin regulated spectrin associated protein family member 2)
- CAPZA2 (capping actin protein of muscle Z-line subunit alpha 2)
- CASKIN2 (CASK interacting protein 2)
- CASP3 (caspase 3)
- CCL5 (C-C motif chemokine ligand 5)
- CCN1 (cellular communication network factor 1)
- CD40 (CD40 molecule)
- CD63 (CD63 molecule)
- CEP76 (centrosomal protein 76)
- CFLAR (CASP8 and FADD like apoptosis regulator)
- CHIC2 (cysteine rich hydrophobic domain 2)
- CLEC7A (C-type lectin domain containing 7A)
- CNMD (chondromodulin)
- COA1 (cytochrome c oxidase assembly factor 1)
- CTRL (chymotrypsin like)
- CUL9 (cullin 9)
- CYP2A7P1 (cytochrome P450 family 2 subfamily A member 7 pseudogene 1)
- DAXX (death domain associated protein)
- DCAF8 (DDB1 and CUL4 associated factor 8)
- DDX31 (DEAD-box helicase 31)
- DMAC2L (distal membrane arm assembly component 2 like)
- DNAH17 (dynein axonemal heavy chain 17)
- DNAI2 (dynein axonemal intermediate chain 2)
- DNAJC4 (DnaJ heat shock protein family (Hsp40) member C4)
- DNTTIP2 (deoxynucleotidyltransferase terminal interacting protein 2)
- DOCK9 (dedicator of cytokinesis 9)
- EHMT1 (euchromatic histone lysine methyltransferase 1)
- EIF1AX (eukaryotic translation initiation factor 1A X-linked)
- EIF3M (eukaryotic translation initiation factor 3 subunit M)
- EIF4B (eukaryotic translation initiation factor 4B)
- EIF5A (eukaryotic translation initiation factor 5A)
- EYA2 (EYA transcriptional coactivator and phosphatase 2)
- GAPDH (glyceraldehyde-3-phosphate dehydrogenase)
- GPAA1 (glycosylphosphatidylinositol anchor attachment 1)
- GPR65 (G protein-coupled receptor 65)
- HBB (hemoglobin subunit beta)
- HK2 (hexokinase 2)
- IL16 (interleukin 16)
- IRF1 (interferon regulatory factor 1)
- ITGA8 (integrin subunit alpha 8)
- JMJD6 (jumonji domain containing 6, arginine demethylase and lysine hydroxylase)
- LINC01565 (long independently transcribed non-coding RNA 1565)
- LIPA (lipase A, lysosomal acid type)
- LST1 (leukocyte specific transcript 1)
- MDN1 (midasin AAA ATPase 1)
- MUC5B (mucin 5B, oligomeric mucus/gel-forming)
- MYO1F (myosin IF)
- NALF2 (NALCN channel auxiliary factor 2)
- NPRL3 (NPR3 like, GATOR1 complex subunit)
- NR1H2 (nuclear receptor subfamily 1 group H member 2)
- NTRK2 (neurotrophic receptor tyrosine kinase 2)
- OGT (O-linked N-acetylglucosamine (GlcNAc) transferase)
- OXA1L (OXA1L mitochondrial inner membrane insertase)
- PAH (phenylalanine hydroxylase)
- PSMB10 (proteasome 20S subunit beta 10)
- RFX5 (regulatory factor X5)
- RUVBL1 (RuvB like AAA ATPase 1)
- SGF29 (SAGA complex associated factor 29)
- SH3BP5 (SH3 domain binding protein 5)
- STAT5B (signal transducer and activator of transcription 5B)
- STX1A (syntaxin 1A)
- TAF6 (TATA-box binding protein associated factor 6)
- TGM1 (transglutaminase 1)
- TMEM258 (transmembrane protein 258)
- TUBB6 (tubulin beta 6 class V)
- USP14 (ubiquitin specific peptidase 14)
- VPS72 (vacuolar protein sorting 72 homolog)
- XYLB (xylulokinase)

Set: CPC006 JHUEM2 6H-vorinostat-11.1
